Gene set: LJP009 HCC515 24H-dasatinib-1.11
Species: Homo sapiens
Database: Enrichr library LINCS L1000 Chem Pert
Set type: genes differentially expressed after treatment with a drug or compound
Resource: https://clue.io/

Up-regulated or higher (89):
- APOA1 (apolipoprotein A1)
- MUC1 (mucin 1, cell surface associated)
- TCN1 (transcobalamin 1)
- PYCARD (PYD and CARD domain containing)
- CYB5A (cytochrome b5 type A)
- FGA (fibrinogen alpha chain)
- CASP7 (caspase 7)
- CA12 (carbonic anhydrase 12)
- GPX2 (glutathione peroxidase 2)
- ERBB2 (erb-b2 receptor tyrosine kinase 2)
- DAPK1 (death associated protein kinase 1)
- SPINK1 (serine peptidase inhibitor Kazal type 1)
- F13A1 (coagulation factor XIII A chain)
- WDTC1 (WD and tetratricopeptide repeats 1)
- OAS1 (2'-5'-oligoadenylate synthetase 1)
- PTP4A1 (protein tyrosine phosphatase 4A1)
- AKR1C3 (aldo-keto reductase family 1 member C3)
- SCG5 (secretogranin V)
- KYNU (kynureninase)
- GPC3 (glypican 3)
- TF (transferrin)
- MUC4 (mucin 4, cell surface associated)
- RARRES1 (retinoic acid receptor responder 1)
- AKR1B10 (aldo-keto reductase family 1 member B10)
- FXYD2 (FXYD domain containing ion transport regulator 2)
- SPP1 (secreted phosphoprotein 1)
- LDLR (low density lipoprotein receptor)
- SELENOP (selenoprotein P)
- AKR1C1 (aldo-keto reductase family 1 member C1)
- IMPA2 (inositol monophosphatase 2)
- AGTR1 (angiotensin II receptor type 1)
- ROBO1 (roundabout guidance receptor 1)
- TRIM16 (tripartite motif containing 16)
- CPD (carboxypeptidase D)
- GCNT3 (glucosaminyl (N-acetyl) transferase 3, mucin type)
- PENK (proenkephalin)
- C1RL (complement C1r subcomponent like)
- ALDH1A1 (aldehyde dehydrogenase 1 family member A1)
- EGFL6 (EGF like domain multiple 6)
- CFB (complement factor B)
- CAPN1 (calpain 1)
- HCAR3 (hydroxycarboxylic acid receptor 3)
- PGD (phosphogluconate dehydrogenase)
- DNAJC12 (DnaJ heat shock protein family (Hsp40) member C12)
- FGB (fibrinogen beta chain)
- PCSK6 (proprotein convertase subtilisin/kexin type 6)
- MSMB (microseminoprotein beta)
- ATP6V0E1 (ATPase H+ transporting V0 subunit e1)
- HLA-DQA1 (major histocompatibility complex, class II, DQ alpha 1)
- DHCR24 (24-dehydrocholesterol reductase)
- TOX3 (TOX high mobility group box family member 3)
- BAD (BCL2 associated agonist of cell death)
- RNF44 (ring finger protein 44)
- APOA2 (apolipoprotein A2)
- DDC (dopa decarboxylase)
- BPIFA1 (BPI fold containing family A member 1)
- SNHG14 (small nucleolar RNA host gene 14)
- CXCL5 (C-X-C motif chemokine ligand 5)
- VDAC1 (voltage dependent anion channel 1)
- SERPINF1 (serpin family F member 1)
- S100P (S100 calcium binding protein P)
- CES1 (carboxylesterase 1)
- FGFR4 (fibroblast growth factor receptor 4)
- GAS1 (growth arrest specific 1)
- ETNK1 (ethanolamine kinase 1)
- PDGFD (platelet derived growth factor D)
- GPATCH8 (G-patch domain containing 8)
- HPGD (15-hydroxyprostaglandin dehydrogenase)
- FMO5 (flavin containing dimethylaniline monoxygenase 5)
- HMGCS1 (3-hydroxy-3-methylglutaryl-CoA synthase 1)
- FGL1 (fibrinogen like 1)
- AKR1C2 (aldo-keto reductase family 1 member C2)
- COL1A1 (collagen type I alpha 1 chain)
- FAM117A (family with sequence similarity 117 member A)
- FGG (fibrinogen gamma chain)
- CP (ceruloplasmin)
- F5 (coagulation factor V)
- NQO1 (NAD(P)H quinone dehydrogenase 1)
- PLEKHB1 (pleckstrin homology domain containing B1)
- C1orf54 (chromosome 1 open reading frame 54)
- DPP4 (dipeptidyl peptidase 4)
- SCNN1A (sodium channel epithelial 1 subunit alpha)
- SLPI (secretory leukocyte peptidase inhibitor)
- CEACAM6 (CEA cell adhesion molecule 6)
- CCL20 (C-C motif chemokine ligand 20)
- LY96 (lymphocyte antigen 96)
- SLC6A14 (solute carrier family 6 member 14)
- FXYD3 (FXYD domain containing ion transport regulator 3)
- LCN2 (lipocalin 2)

Down-regulated or lower (58):
- AGPAT5 (1-acylglycerol-3-phosphate O-acyltransferase 5)
- ALDH1A3 (aldehyde dehydrogenase 1 family member A3)
- ARL4C (ARF like GTPase 4C)
- AXL (AXL receptor tyrosine kinase)
- CADM1 (cell adhesion molecule 1)
- CD44 (CD44 molecule (IN blood group))
- CDC42 (cell division cycle 42)
- CHIC2 (cysteine rich hydrophobic domain 2)
- COTL1 (coactosin like F-actin binding protein 1)
- CTNNAL1 (catenin alpha like 1)
- EGFR (epidermal growth factor receptor)
- ENC1 (ectodermal-neural cortex 1)
- EZH2 (enhancer of zeste 2 polycomb repressive complex 2 subunit)
- FAM3C (FAM3 metabolism regulating signaling molecule C)
- FGFR2 (fibroblast growth factor receptor 2)
- FOSL1 (FOS like 1, AP-1 transcription factor subunit)
- G0S2 (G0/G1 switch 2)
- GALNT3 (polypeptide N-acetylgalactosaminyltransferase 3)
- H2BC8 (H2B clustered histone 8)
- HES1 (hes family bHLH transcription factor 1)
- HILPDA (hypoxia inducible lipid droplet associated)
- HIRA (histone cell cycle regulator)
- HK1 (hexokinase 1)
- HSPD1 (heat shock protein family D (Hsp60) member 1)
- IER3 (immediate early response 3)
- IGFBP5 (insulin like growth factor binding protein 5)
- INHBA (inhibin subunit beta A)
- KIF14 (kinesin family member 14)
- MAFF (MAF bZIP transcription factor F)
- MRPL19 (mitochondrial ribosomal protein L19)
- MT1H (metallothionein 1H)
- MT1M (metallothionein 1M)
- NCAM1 (neural cell adhesion molecule 1)
- NFIB (nuclear factor I B)
- NRIP1 (nuclear receptor interacting protein 1)
- OLFM1 (olfactomedin 1)
- PDLIM1 (PDZ and LIM domain 1)
- PHLDA2 (pleckstrin homology like domain family A member 2)
- PLAT (plasminogen activator, tissue type)
- PLAUR (plasminogen activator, urokinase receptor)
- POLE2 (DNA polymerase epsilon 2, accessory subunit)
- PRSS3 (serine protease 3)
- PSD3 (pleckstrin and Sec7 domain containing 3)
- PTK2 (protein tyrosine kinase 2)
- PTN (pleiotrophin)
- RRAGD (Ras related GTP binding D)
- RTN1 (reticulon 1)
- SDHB (succinate dehydrogenase complex iron sulfur subunit B)
- SLC35F2 (solute carrier family 35 member F2)
- SLC43A3 (solute carrier family 43 member 3)
- SLCO4A1 (solute carrier organic anion transporter family member 4A1)
- SMS (spermine synthase)
- SOX9 (SRY-box transcription factor 9)
- SSBP2 (single stranded DNA binding protein 2)
- STX1A (syntaxin 1A)
- TPD52L1 (TPD52 like 1)
- TPM1 (tropomyosin 1)
- TUBA4A (tubulin alpha 4a)
